Organism: Homo sapiens
Source: Harmonizome dataset LINCS L1000 CMAP Signatures of Differentially Expressed Genes for Small Molecules
Set type: small molecule perturbation
Association: gene-small molecule associations by differential expression of gene following small molecule perturbation
Measurement: gene expression by L1000 assay

Increased expression (14):
RAD23B, COL11A1, CXCL8, CLEC11A, KNG1, CD8A, RAPGEF5, ACAA1, S100P, RPS4Y1, TFAP2B, SORD, FOLR1, DDX3Y

Decreased expression (16):
- BTG2 (BTG anti-proliferation factor 2)
- TFAP2A (transcription factor AP-2 alpha)
- TBP (TATA-box binding protein)
- GDF15 (growth differentiation factor 15)
- ALOX5 (arachidonate 5-lipoxygenase)
- TFF3 (trefoil factor 3)
- CCNG2 (cyclin G2)
- FZD7 (frizzled class receptor 7)
- MAT2A (methionine adenosyltransferase 2A)
- DHRS2 (dehydrogenase/reductase 2)
- NOTCH2NLA (notch 2 N-terminal like A)
- CCNE2 (cyclin E2)
- SESN1 (sestrin 1)
- ADAMTS1 (ADAM metallopeptidase with thrombospondin type 1 motif 1)
- FN1 (fibronectin 1)
- EIF4A1 (eukaryotic translation initiation factor 4A1)

Set: BRD-K13390322_AT-7519_BT20_3_h_0.04_um
